Organism: Homo sapiens
Source: Enrichr library LINCS L1000 Chem Pert
Set type: genes differentially expressed after treatment with a drug or compound
Resource: https://clue.io/

Up-regulated or higher (35):
ARHGAP33, RNPS1, AICDA, AFM, TCF12, FGFR4, CAPG, C2CD2L, DTNA, COX7A2, COX7B, P4HA2, HAVCR1, ERBIN, EDAR, CALM1, CDKL3, APLNR, ANXA2P2, ANK2, ART3, DDX54, NPAT, ABHD5, WWC2,
ISYNA1, ACOX1, AHCYL2, OXSM, APAF1, NRXN2, AQP4, IFT74, TRIB3, ARL4C

Down-regulated or lower (52):
RFC2 HFE EML3 C5 ADM PTPRF CASP3 ADH5 JPT2 SH3BP5 DTL TP53BP1 IL13RA1 AASS GUCA1A RAP1GAP KLHL21 SMNDC1 MNAT1 ZNF10 NQO2 SPAG7 TMEM267 IL17RC HDAC6
IRS4 CASP1 C11orf71 FMO2 FN1 PRCP FUCA1 KXD1 ACAP1 CENPC ERG28 FBXW10B APOC4 GRIK1 CYLD CHRNG ASGR2 PTK2B FKBP4 ABCC6 ENTREP3 AKTIP DMAC2L SOX11 SMIM2
CHI3L1 MARS1

Gene set: CPC006 HEC108 6H-16-hydroxytriptolide-0.08
